Silenced gene: TSSK3
Species: Homo sapiens
Database: CM4AI KOLF21J CRISPRi Gene Perturbation Atlas, Harmonizome

Up-regulated genes (257):
AADACL3, ABCB1, ABCC2, ACRBP, ACSM1, ACSM4, ADRA1D, AK4, AKNAD1, AKR7A3, ALAS2, ALG10B, ALKAL1, AMER2, ANKRD33, ANKRD55, ANKRD65, APOBEC3A, ARMCX5-GPRASP2, ART4, B3GNT4, B4GALNT1, C3orf62, C3orf80, C4orf50,
CABP7, CALHM3, CALHM6, CARD6, CATSPERD, CBFA2T3, CCER2, CD300A, CD8A, CD8B, CDC20B, CEACAM21, CEACAM8, CEP295NL, CHRM1, CHRND, CLDN16, CLDN23, CLEC20A, CLUL1, CNGB3, COMP, CPED1, CPHXL2, CPLX1,
CPO, CPZ, CREBBP, CXCR2, CYP26A1, DCAF12L2, DCST1, DNAH2, DOK7, DRD4, EMP1, EPB41L1, EPHX4, ERICH4, ERICH5, ETV3L, FABP12, FAM221B, FAM86B2, FBP1, FCN3, FGF2, FGFR3, FNDC11, FOXN4,
FRMD7, FZD1, GAB2, GABRR3, GANC, GATA6, GCM1, GIPR, GJC2, GNG4, GNG8, GOLGA8H, GOLGA8K, GP5, GPR146, GPR20, GPR62, GRIN2C, GRXCR1, GSDMB, GSTM2, H2BC1, HPS3, HSD17B1, IGSF22,
IL15RA, IL21R, IL22RA2, IL31RA, IL36G, INHBE, INSRR, IRAG2, JADE1, JPH1, KCNA1, KCNN4, KLHL6, KLK13, KNG1, KRT222, LAMP3, LBHD1, LILRB5, LOC114841035, LRRC55, LRRC56, LRRTM1, LRTM3, LTB,
LYNX1, MAD2L2, MBOAT4, MC5R, MGMT, MIXL1, MYH13, MYH6, MYLK2, NANOS3, NBPF10, NDRG1, NFIX, NLRC3, NPIPA3, NPIPA8, NPPA, NR4A2, NR4A3, NWD1, OGFRL1, OLFML1, OPRK1, OR1L8, OR2A1,
OR2AG1, OR51M1, OR52A5, OR52P1, OR5B2, OTOF, PAX6, PAX7, PCDHA1, PCDHB4, PECAM1, PEPD, PEX6, PGD, PGF, PIK3IP1, PLA2G4D, PLCZ1, PLIN1, POTEC, PRELP, PRSS22, PTGDS, PTGER4, PTGS1,
PTK6, PXT1, RAB19, RAMP3, RANBP3L, RBM20, RFPL2, RGL1, RGS11, RHBDL2, RIBC1, RLN1, RNF41, ROM1, ROPN1B, RRH, RSPH6A, RUNX1T1, SAMD5, SCN10A, SERINC2, SERPINA11, SERPINB11, SERTM2, SHMT2,
SKOR1, SLC13A1, SLC16A11, SLC16A8, SLC17A8, SLC22A14, SLC25A34, SLC35G6, SLC38A11, SLC6A17, SLCO2B1, SLX4IP, SMC2, SMIM38, SMIM43, SMIM47, SNTA1, SNTN, SOSTDC1, SPATA22, SPI1, SPINK4, SPMIP3, SPNS2, SPOP,
SRCIN1, SULT6B1, TAFA3, TBC1D25, TBX3, TDRD10, TDRD9, TESPA1, TICAM1, TM4SF19, TMEM167A, TMEM190, TMEM196, TMEM219, TMEM255A, TNFSF15, TOPAZ1, TRIM11, TRIM63, TRPC6, TSGA10IP, TSSK4, UBQLNL, UFSP1, UGT2A1,
VTN, VWA7, ZAR1L, ZNF660-ZNF197, ZNF774, ZNF93, ZUP1
